Organism: Homo sapiens
Source: Harmonizome dataset LINCS L1000 CMAP CRISPR Knockout Consensus Signatures
Set type: gene perturbation
Association: gene-gene associations by differential expression of gene A following perturbation of gene B
Measurement: gene expression by L1000 assay

Increased expression (250):
A2M, CSGALNACT1, FGFR3, SPARC, GZMA, PDE4B, RNF144A, SFRP1, NCAM1, HMGCS1, TGM2, PRF1, GIMAP4, TMEM106B, NUSAP1, FIS1, NEK2, METRN, EIF5A, NBL1, SLC6A8, SLC16A1, NELL2, LEF1, HMMR,
KIF15, DHRS11, SERINC5, ALDH1A2, ACP5, PRKDC, TOP2A, PCGF2, SPARCL1, BUB1, ALDH5A1, KIF20A, HLA-DQA1, RFC5, NTS, PRKCA, TRIB2, GREB1, SYNE2, RNF167, GANAB, COL1A2, MMP12, SRC, PRAME,
DLGAP5, DLK1, HIRA, RTN1, CCNA2, SMC2, PACSIN2, ACP3, H1-0, CCNF, IGFBP2, VWF, EPHX2, FKBP5, MAOA, ASPM, PIP4K2B, ARHGDIB, RRM2, ARG2, ADD3, SNX10, MED22, KIF11, ANKS1B,
LPAR6, NCAPH, RNASE6, ITPR1, CD27, TIMELESS, TMX4, DHRS3, GNAQ, DUT, MGP, BCLAF1, LIG1, NTRK2, ST6GAL1, ST13, IFI16, NIPSNAP2, CYRIA, ZNF395, GALNT12, CDC25B, GIMAP6, PGAP3, PRIM1,
PBK, GLUL, HGSNAT, HNRNPA3, SLC38A10, TNFSF13B, SHC1, EIF1AY, CANX, FAM3C, KIF18A, YWHAH, CENPF, HDAC6, TRMT5, HMGB2, ZFP36L2, ZNF652, GTF2I, HCRT, GNPTAB, NRN1, ADCY3, EML4, OLFM4,
BCR, GPD1L, FTO, RRM1, SERPINB3, MARCHF8, RUSC1, CD3E, GALNT7, PCLO, ID4, IKBKE, DAXX, CEP68, TAL1, HAT1, CPS1, LAPTM5, RARRES1, SLC24A3, ZBTB18, NFIB, MRTFB, CD209, QPCT,
MAP2K6, WFDC1, NDRG3, CST7, C1orf115, SORD, SPTBN1, ORC1, TASOR, IARS2, SLAMF7, LANCL1, OLFM1, CDK14, LBR, GIMAP5, CHN1, PDE9A, WASHC4, TSPAN7, LCK, SMARCA1, TIA1, FOXN3, GINS1,
CBX7, STOM, ZMYM3, IMPDH2, UTRN, MAGI2, NDC80, CASC3, CELSR1, CPE, PSIP1, SLC5A6, DCXR, SUCLG2, UQCRC2, CYFIP2, KIF1B, NIPSNAP1, TIE1, DPYD, CD40, SORBS2, FXYD6, LAMA4, BLM,
FKBP4, ZBTB16, CDC45, ITGB3, APPL1, CLEC10A, PLD1, LAMP3, AUTS2, DPM3, CAND1, UBE2C, CELSR2, OGFOD3, CHST1, CD8A, TBL1XR1, LMOD1, TTK, TRIP13, GZMK, PRPF19, DPYSL3, RCBTB2, CUL4B,
ZBED4, TRAPPC3, RPS4Y1, NCAPD2, TERF2, SSBP2, F13A1, CIAO3, PACSIN3, MRPL40, PLGRKT, GATM, SMCO4, HLA-DPA1, CBR4, PIGB, SERPINB4, ENTPD1, COG5, HMGN2, PLA2G4A, ABHD10, PSRC1, KIF22, TFCP2

Decreased expression (249):
HSPA1A, MMP1, AKR1C2, HSPB1, KRT7, AKR1C3, PLAAT3, CRYAB, CHAC1, AKR1C1, DKK1, DNAJA3, TIMM22, DYNLL1, HMOX1, SLC38A1, MIR22HG, AMIGO2, CXCL14, G0S2, BTF3P11, TPBG, PITX3, FTH1, STC2,
S100P, PPP1R14B, H2BC5, SKIC2, PERP, DHRS2, KLF6, PROM1, S100A11, KRT19, CTSD, RPS27L, IFI27, TM4SF1, ATF3, RND3, TNNC1, DDIT3, HSPB8, LCP1, FOXD1, ASS1, AMOTL2, EGR1, CXCL2,
IFI6, GADD45A, KRT14, PPIF, IFI44L, THBS1, ENPP1, DAPK1, SLPI, SERPINB2, SDC4, ADIRF, ANXA3, CXCL8, MNAT1, NOTCH2NLA, HERPUD1, IFIT1, BASP1, SLC75A1, CA2, GULP1, PPP1R15A, CHI3L1, ANXA5,
MX2, CDKN1A, CLTB, UCP2, SMAD3, RGS4, SCGB2A1, TFRC, ZNF281, DSP, S100A10, S100A8, IER5, OXTR, PLIN1, MVP, APOD, TXN, THBS4, MGLL, FN1, SQSTM1, SLC20A1, ARMCX1, H2BC12,
CCND1, INPP4B, AHR, GSTM3, KRT23, GNG5, DMTF1, TIMP3, AOPEP, ACKR3, LOX, NPC1, ASNS, PENK, CTH, CD36, ADIPOQ, FHL2, BANP, KRT8, TFPI2, POLR2D, GPX3, RGS16, ASPA,
CTSE, RABGGTB, KRT10, EGR3, CCN3, UCHL1, S100A4, GCLM, DDX21, TFF2, FOLR1, UFM1, ZNF415, ECM1, PLEKHM1, CDKN2A, GDF15, ANXA2P2, PLIN2, PLK2, TUFT1, MT1E, REXO2, HMGA1, BCAR3,
DMD, KLK5, SERPINA1, ISG15, SLC2A6, MT1F, AKR1B1, EHD1, ZNF706, ATP5MG, RGS2, PKIA, TENT5A, MBL2, S100A2, RFTN1, SNHG32, TUBA4A, MATN2, ABCA8, NNMT, MORC4, CDV3, CEBPB, FST,
TCN1, LDHA, TNNT1, TNFRSF12A, SCGB2A2, HTRA1, PFKFB3, PKM, PIEZO2, NRCAM, RRAGC, VCAM1, EVI5, PXDN, WARS1, PSMA7, IRS1, PLEC, FBN2, LY6E, MLLT3, MT1HL1, MECOM, CTSL, TNFRSF10B,
IFIT3, TNFSF4, TPM1, RHOD, BST2, ARMCX3, SERPINB8, MYOF, PRG4, CITED2, ME1, QPRT, IFRD1, EZR, AGR2, FBXL12, GMDS, MCM2, TEX10, PGAM1, FABP4, LRRC8D, RUNX1, NINJ2, SLIT2,
CRISP3, MT1H, NOTCH1, SRM, MTA1, KLC1, HBD, PFKP, H2AC6, FGFR1, EEF1D, SYNJ2, ARMCX6, SERPINE1, CKM, GATA6, NAV3, COL11A1, GEM, PLK3, CHORDC1, CXCL10, DNAJB6, GPX7

Set: CHRNA10
cholinergic receptor nicotinic alpha 10 subunit (NCBI Entrez Gene Database, 57053)
Link: https://ncbi.nlm.nih.gov/gene/57053
